Organism: Homo sapiens
Source: Enrichr library LINCS L1000 Chem Pert
Set type: genes differentially expressed after treatment with a drug or compound
Resource: https://clue.io/

Up-regulated or higher (59):
ABCA5, ABCF2, AHNAK, AKAP9, AKR1C3, APBB2, APOC4, ASB4, ASMT, ASRGL1, ATXN10, C2CD5, CA14, CACYBP, CASP10, CASP6, CAV2, CCHCR1, CCKAR, CD84, CDHR1, CEBPE, CEND1, CENPM, CNTFR,
COMMD4, CRBN, CST6, DDX60, DEXI, DRD2, DYNC2LI1, ECHDC3, EPB41L2, ERLIN1, FAM13B, FAM153A, FBXO7, GATD3, GGA3, GREM2, HADHB, KCNJ12, KNL1, KPNA1, LDB3, LEPR, MISP, PEA15, PPP2R5D,
SH3BP5, SNCA, THAP11, ZNF783, ZNF787, ZNF79, ZNF839, ZNHIT2, ZNHIT6

Down-regulated or lower (42):
NFIB, KDM5B, CLEC16A, CHL1, CCDC81, ZWINT, FMO5, MCTP1, TAF4, MELK, FZD9, NAV2, KDM3A, ZDHHC6, FAM163A, BRD3OS, B3GAT3, GLYR1, TM9SF3, CDC14A, TBX10, HLA-DRA, DNMT1, MARS1, CUL5,
PPP1R14D, OXCT1, DNAJC6, HBS1L, DTNA, CCND3, DGCR6L, HAVCR1, PTGDR, TIMELESS, RASA1, GJB3, GATA3, CDKN2A, THAP12, BTBD3, CDC14B

Gene list: CPC007 A549 24H-jas07 005-10.0
